Lomustine-4.2 mg/kg in Corn Oil-Rat-Spleen-3d
Rattus norvegicus, Enrichr library DrugMatrix

Set type: genes differentially expressed in rat or human cells and tissues after a compound
Resource: https://ntp.niehs.nih.gov/drugmatrix/

Up-regulated or higher (253):
Abhd8, Abi1, Acyp1, Adss2, Akap4, Aldh3a2, Amfr, Anapc2, Ankrd13c, Ap2m1, Arf4, Arhgap27, Arhgdib, Arhgef18, Arl8b, Arrb2, Asic3, Atg12, Atp2b1, Atp5f1a, B3GNT1, Baat, Bles03, Bpgm, Bst1,
Btg2, C17h6orf62-ps1, Capn9, Cblb, Ccng1, Ccni, Ccnt2, Cd53, Cd74, Cdk19, Cdv3l1, Ceacam9, Churc1, Cic, Clp1, Clta, Clu, Cnp, Cotl1, Cp, Cpa1, Cpb1, Cxxc5, Cyp1a1, Dab2ip,
Dalrd3, Ddx42, Ddx50, Ddx6, Dennd5a, Diaph1, Dusp2, Dusp3, Dync1i2, Dyrk2, Ece1, Eef1g, Eif3h, Eif5, Enc1, Etnk1, Ewsr1, Fcmr, Fermt3, Fgl2, Fkbp5, Fmnl3, Foxn3, Fth1, Gabarap,
Ghdc, Glod5, Glul, Gmfg, Gnb1, Gpha2, Gpnmb, Gsta2, Gstt3, Hfe, HIAT1, Hmgn1, Hnrnpk, Hopx, Ibsp, Ifngr1, Il18, Inpp5b, Ip6k1, Irf2bpl, Jchain, Jmjd1c, Kank1, Katnbl1, Kcna2,
Kmt2b, Lage3, Lcp2, Leng9, LOC100910973, LOC120101643, LOC685548, Lsm14a, Lsp1, Ltv1, Marcks, Mbd3, Med25, Mfge8, Mgat3, Mgp, Mier1, Mknk1, Mrfap1, Mrps5, Msl2, Mtmr10, Mtus1, Mxd4, Mycbp2,
Myo9b, Nap1l1, Ncoa1, Ndufb8, Nek9, Nlgn2, Notch2, Npc2, Nptxr, Nufip1, Numb, Pabir1, Pan3, Papola, Park7, Pcbp1, Pcmtd2, Pdgfrb, Pgap6, Pgk1, Pik3cd, Pip4k2a, Pip5k1c, Pitpnb, Pklr,
Pld2, Pnpla2, Pon2, Popdc2, Ppp2cb, Ppp3r1, Prelid1, Prg2, Prph, Psme2, Ptcd3, Ptpn11, Ptpn6, Ptpn7, Pts, Qki, Rai14, Rapgef5, Rassf5, Rbbp6, Rbm25, Rbm3, Rbm39, Rere, Rfc1,
Rilpl2, Rnase4, Rnf10, Rnps1, Rpl23, Rpl29, Rpl32, Rpl35a, Rpl6, Rps11, Rps20, Rps5, Rps6, Rps8, Rreb1, Rrp7a, Rsl1d1, Rsrc2, RT1-DMb, Sars1, Septin5, Septin9, Serpini2, Sert1, Sertad2,
Sesn1, Sh3bgrl3, Shisa5, Shmt2, Slc40a1, Slc6a18, Slc7a12, Slk, Slpi, Smad5, Smap2, Snn, Snrpel1, Snw1, Snx5, Son, Sp110, Spon2, Spop, Srrm2, Stk10, Stk38, Sumo3, Sypl1, Tacr1,
Tcf4, Tcf7, Tln1, Tnfrsf11b, Tns1, Tpm2, Trappc13, Trim5, Trnt1, Trpm7, Tsc22d3, Txn1, Txnip, Ubl3, Uhrf2, Uqcrh, Usp2, Vamp4, Vdac3, Vps51, Wbp1l, Wdr1, Wipf1, Wsb2, Ybx3,
Zfp219, Zfp36l2, Zfx

Down-regulated or lower (347):
Acp5, Actl6a, Acvrl1, Adra1b, Aif1, Akr1a1, Akr1b1, Alad, Alas2, Anapc11, Anp32e, Anxa1, Apeh, Apoe, Araf, Arap1, Arl4a, Asns, Atad2, Atg101, Atp5f1d, Atp5mc1, Atp5mc2, Atp5mc3, Atp5pb,
Atp5po, Atp6v1c1, Babam2, Bcas2, Bckdk, Bcl2l13, Bin1, Bloc1s2, Bnip3l, Bola3, C18h18orf32, C1qa, C1qb, C1qbp, C1qc, Ca2, Calm2, Calm3, Canx, Casp2, Ccdc12, Ccdc80, Ccl5, Ccna2, Ccr5,
Cd36, Cd40, Cd48, Cd63, Cdc42, Cdca8, Cdk1, Cdkn2c, Cdr2, Cfl1, Ciao2a, Ciapin1, Ckap5, Clns1a, Cnot8, Cnot9, Cnppd1, Comt, Copb2, Cope, Cops9, Coq3, Coro1b, Cox5a, Cpeb4,
Csrp1, Cstb, Ctbp1, Ctss, Cuta, Cxcl12, Cyb561a3, Cyb5a, Cycs, Dctpp1, Degs1, Dek, Dhrs11, Dnase1l3, Dynll1, Eif2s1, Eif2s2, Elmo2, Eln, Emb, Emc3, Erp29, Eva1b, Exosc4, Exosc7,
Fam89b, Fam98a, Fbxo7, Fcgr1a, Fcgrt, Fcna, Fech, G0s2, Gadd45gip1, Gars1, Gata1, Gclm, Gdi2, Gins1, Git2, Golga7, Grn, Grpel1, Gstp1, Gtf2b, Gtpbp2, Gypc, Hadhb, Haus4, Hck,
Hdac1, Hemgn, Hikeshi, Hipk1, Hk1, Hmbs, Hmga2, Hmgb2, Hmox1, Hprt1, Hspa8, Idh3g, Ifit1, Irf1, Irf5, Isca1, Itm2c, Jtb, Kansl1l, Kansl2, Kat2b, Kcnn4, Kel, Khk, Kifc1,
Pnp, Kmt5a, Kmt5c, Lamp1, Lamtor1, Larp7, Lat, Lbr, Lcp1, Ldha, Lig1, LOC100912041, LOC366772, Ly86, Lypla2, Lyz2, Maf1, Mcm4, Mdc1, Mdh2, Minpp1, Mki67, Mkrn1, Mmp14, Mpc1,
Mpst, Mrpl17, Mrpl53, Mrps7, Msh2, Msrb1, Mybl2, Nap1l4, Ncaph2, Ndufa5, Ndufs7, Nedd8, Nfkb1, Npm1, Nubp1, Nudt21, Nup210, Nup35, Nup93, Nxt1, Parl, Pccb, Pcna, Pdcd6ip, Pdia4,
Pef1, Pfdn1, Pfdn5, Pgam1, Phb2, Pias3, Plac8, Plrg1, Pnrc2, Pola2, Pole4, Polr2g, Pop7, Ppp1cc, Ppp1r18, Prc1, Prdx1, Prdx2, Prdx4, Prkag1, Prps1, Psma1, Psma2, Psma5, Psma6,
Psmb10, Psmb3, Psmb7, Psmb9, Psmc2, Psmc4, Psmc5, Psmd11, Psmd5, Psmd6, Psme1, Ptpa, Ptpro, Pttg1ip, Rab29, Rack1, Ramp2, Rarres2, Rexo2, Rfc3, RGD1561181, RGD1563521, RGD1564906, RGD1565157, Rgs19,
Rheb, Rhog, Rnf19a, Rnh1, Rpl10, Rpl10a, Rpl12, Rpl39, Rps10, Rps15, Rps17, Rps6kb1, Rpsa, Rraga, Rrm1, RT1-Da, S100a4, S100a9, Sae1, Sar1b, Scoc, Sdf2l1, Sdhb, Sec11a, Selenof,
Selenop, Selenow, Serp1, Skap2, Slc16a1, Slc25a3, Slc3a2, Slc7a7, Smim14, Smox, Snrpb, Snx3, Sod1, Sp140, Sparc, Spcs3, Srd5a3, Srgn, Srsf5, Ssr2, Stmp1, Sub1, Swi5, Taldo1, Tardbp,
Tcp1, Tfrc, Timm13, Timm23, Tle5, Tln2, Tmcc2, Tmem14c, Tmem176a, Tmem223, Tmem256, Tmem50a, Tmem97, Tpd52l2, Tpm4, Tpt1, Traf3ip3, Trak2, Trappc6a, Trir, Tspan3, Tspan8, Ttyh3, Tuba1b, Tubb4b,
Tubb5, Txndc15, Tyms, Tyrobp, Ucp2, Unc119, Unc50, Uqcc2, Uqcrc2, Urah, Urod, Use1, Uso1, Vps29, Wbp2, Wdr45, Xpo7, Yipf5, Ypel3, Ypel4, Ywhah, Zfyve21
